Organism: Homo sapiens
Source: Enrichr library RNAseq Automatic GEO Signatures Human
Set type: genes differentially expressed between conditions of a GEO RNA-seq study

Up-regulated or higher (250):
ABCA3, ACADSB, ACOT7, ACSF2, AFDN, AGTPBP1, AHNAK2, AKAP13, ALAD, ALDH6A1, ALDOC, ANKRD1, ANKRD24, AP2A1, APLP2, AREG, ARHGAP29, ASMTL, ATG2A, ATP1A3, ATP1B2, ATP2B4, ATP6AP2, ATP6V0A1, ATP6V1A,
ATP6V1D, BAIAP2, BAIAP3, BICDL1, BMP8B, C3, C6orf89, CA5B, CACNA1G, CADM4, CALCOCO1, CALCOCO2, CAPN5, CBR4, CDH15, CDK18, CDKN1A, CDKN1C, CFAP57, CGA, CGN, CHCHD7, CHMP1B, CLEC16A, CLIC4,
CLIP2, CLU, CMTR1, COL18A1, COL26A1, COL5A3, CORO1A, CPA4, CPM, CRISPLD2, CSRP1, CYB5R1, CYLD, CYTH3, DAAM1, DENND4A, DHRS2, DMXL2, DNAH3, DNAJC1, DNAJC6, DNM1, DOP1B, DYNC1H1, DYNLL2,
ECE1, EIF4EBP2, EPB41L5, EPG5, EPPK1, EVI5L, EXOC6B, EXT1, FAM234A, FAM91A1, FITM2, FLNB, FRYL, FUCA1, GALNT10, GBF1, GDAP1, GDF11, GDI1, GFPT2, GINS4, GLCE, GM2A, GNAI2, GOLGB1,
GPRC5A, GPRIN1, H1-0, HBA2, HDAC3, HECTD4, HERC1, HID1, HK1, HPCAL4, HPSE, HYCC1, IDH2, IGFBP3, INPP5F, INPP5K, IPO13, JAK1, KDM1B, KIDINS220, KIF3B, KIFAP3, KREMEN1, KRT17, KRT8,
LMBRD2, LYST, MAN2B1, MAP1A, MAP1LC3B, MAPRE2, MARF1, MATN3, MED9, MEGF8, MFGE8, MICA, MICAL2, MICU1, MOSPD2, MPP1, MT1X, MT2A, MTOR, MYH10, MYLK, MYORG, NAGA, NBR1, NDRG1,
NEDD4L, NES, NEU1, NFAT5, NME7, NMT2, NOMO1, NPC1, NRGN, NRXN2, OPTN, OS9, PAPSS1, PBXIP1, PCYOX1L, PDE4DIP, PDPK1, PEG10, PFKFB2, PI4K2A, PIP5K1C, PKP2, PLBD2, PLEKHA6, PLPPR2,
PMEL, PRCP, PRIM2, PRKACA, PRKCG, PSAP, PTPN1, QSOX1, RAB11FIP1, RALGAPA2, RCN3, REEP6, RIMKLB, RNF20, RNFT2, ROBO1, RSU1, RTN2, RYR1, SAMHD1, SAT1, SCPEP1, SDHA, SEL1L, SEMA3C,
SERPINE2, SERPINI1, SGSM1, SGTB, SIRT2, SKAP2, SLC12A2, SLC9A1, SMPD1, SNX29, SOD2, SORBS1, SORT1, SPAG9, SPICE1, SPTAN1, SPTB, STAT1, STAT2, SYP, SYT11, SYTL2, TBC1D16, TBC1D2, TBC1D7,
TCAF1, TCF19, THBS1, TINAGL1, TK1, TLN2, TMEM170B, TOM1L2, TP53I11, TPH2, TPPP, TRAPPC9, TUFT1, UACA, UBE4A, USB1, USP20, VPS8, VSIR, VWA5B2, WDR47, XPR1, YKT6, ZER1, ZSWIM8

Down-regulated or lower (250):
CSE1L, SETD7, TGFBR1, HMGB2, PFAS, ECPAS, WSB2, KIFC3, RAN, CTDNEP1, SLC39A10, STAT6, FKBP4, ABCG2, AURKA, RCC2, PLEKHA2, RBMX, SFPQ, SLC2A1, RCN1, ILF3, LTBR, TUBA1B, KPNB1,
ZC3H7B, CCNB2, C8orf33, JADE2, DDX21, STK26, RBM14, RASIP1, MCRS1, PRRC2A, PTBP1, PTGFRN, PTPRJ, HDGF, DDR2, KIRREL1, MRPL12, PRELID3B, YAP1, BIRC5, EFHD2, SRSF3, LY6K, NDST1, MLLT6,
PTGES3, YY1, PLK1, HNRNPF, ANP32B, HNRNPA3, BUB1B, SET, LARP1, CENPN, BAG2, HNRNPU, SLC38A1, MTA2, PAICS, ATP9A, DDX54, SPAG5, CPS1, TPM4, ALYREF, MKI67, RCC1, AKT1S1, HNRNPL,
HSPB1, HSPE1, PA2G4, CERS2, RIMS1, NPR1, KIF13A, SORBS3, NPY4R, NFIC, CLIP1, LTAP1, TP53, SLC1A3, LAMA1, UBAP2L, SLC6A9, RANBP1, KYNU, TRABD2A, TMPO, SNRPA1, EMP3, MSI2, CCNB1,
EIF4G2, LASP1, CLIC1, LMO7, HDAC7, UBE2C, CDK4, HNRNPH1, SHISA5, KCTD15, SYT12, DNAJB12, MCAM, MRTO4, CLMP, U2AF2, FMNL1, HNRNPH3, CKS1B, CCDC86, DDX39A, HNRNPUL1, CDH10, SERPINH1, CYC1,
CUL4A, NUCKS1, HCFC1, SNCG, NACC1, NPR3, CCNA2, ARID1B, AGO2, PRSS23, CUX1, DNAJA1, CDC42EP1, MBNL3, TRMT1, SLC43A3, B4GALT1, SRSF7, SRSF1, SF3B3, SLC29A1, MAZ, CSDE1, MYBBP1A, NFIA,
PHF10, DKC1, ADAR, ANTXR1, CHD3, IFRD2, TSR1, TUBA1C, HSP90AB1, MTARC1, PTMA, TRIP6, LMNB1, IL27RA, CD44, GTF3C6, EIF4A1, LRP5, PLPP2, FSTL3, HNRNPD, LRRC41, NSD1, FOXM1, DAZAP1,
TLE5, ANP32E, CCND1, IRAK1, SERPINB6, UTP20, HSPA8, PGM1, NDC1, HNRNPA2B1, CHRAC1, CDK6, GTF2I, PUS7, NPTX1, TYMS, ITPRIPL2, RARG, CUL1, EIF4B, ATN1, PITX1, UBTF, XPOT, NUCLEOLIN,
HNRNPDL, HSPH1, ATF4, HMGA1, C4BPB, PRC1, ARHGAP11A, SLC25A13, MCM7, SYNCRIP, RAVER1, STAG2, ABCC2, TM4SF1, CKAP4, SLC7A6, HSPD1, VDAC1, TIMCC, DLG5, TUBB, SMARCB1, SLC20A1, HMGB1, TNRC18,
LRP8, USP24, CAPRIN1, PDE3A, HSPA9, PPP1R14B, MRPS35, B4GALT2, TFDP1, NCS1, TCERG1, NQO1, IL20RB, ANP32A, KIF20A, UCK2, SACK1H, CCT5, CDKN2A, NME4, DDX6, KRT7, GPATCH4, SH2D4A, TPX2

Gene set: Acetylation-Dependent Poly Cbp Hdac1 GSE60191 1
Study: GSE60191
